Organism: Mus musculus
Source: Enrichr library SysMyo Muscle Gene Sets
Set type: genes differentially expressed in disease samples or models against controls
Resource: http://sys-myo.rhcloud.com/

Up-regulated or higher (263):
Col14a1, Myo1g, Irf1, Rtp4, Sema4d, Coro2a, Tbxas1, Rab7b, Cxcl9, Adam8, AI504432, Angptl4, Tep1, Plac8, Gpx1, Igsf6, Gpx7, Npl, S100a6, Slc37a2, Chdh, Fcgr1, Mcm6, Cxcl10, Mmp3,
Timp1, Tgfbi, Cd44, Chil3, Coro1c, Fkbp11, Vsir, Rrm2, C1qtnf6, Ucp2, Gnai2, Col6a3, Tlr1, Vav1, Dok1, Csf2rb, Ms4a6c, Mymx, Csf2ra, Ssc5d, Krt8, Gpr35, Clic4, Prr5l, Spi1,
Tgfb1, Nckap1l, Ccl9, Svep1, Inpp5d, Gpr34, Mymk, Tmem51, Ctss, Serping1, Fes, Niban2, AIM1, Rsad2, Bgn, Ptger2, Syce2, Ttc9, Pld4, H2-Ab1, Alox5ap, Aif1, 4930403D09Rik, C3ar1, Clec4a3,
Cd53, Ube2l6, Tmed3, Myl4, Scpep1, Ebi3, Wfdc17, Chrna1, Mmp11, Tcf19, Otulinl, Gal, Aldh1a2, Cdk1, Lyl1, Cyp4f16, Cd33, Ubash3b, Cyth4, Cd68, Tmem119, Sting1, Amz1, Tmem106a, Lfng,
Rhog, Ccnb2, Birc5, Mmp14, Btk, Psmb8, Sla, Il27ra, Clec4d, Coro1a, Ifi30, Hpse, Vstm4, Hck, H2-Aa, Bcl3, Ms4a7, Aplnr, Arl4c, Maged2, B4galnt1, Myh3, Aoah, Lgals3, Ncf1,
Ly6e, Cd74, 9030619P08Rik, Ppp1r18, Apobr, Ccna2, Slc7a7, Adgre1, Gpr183, Rassf4, Cdca7l, Plxnb2, Coxfa4l3, Litaf, Vim, Grn, Ahnak2, Glipr1, Pcbd1, Tubb5, Fxyd5, Tyrobp, Rab20, Lair1, Msr1,
Cd300ld, Npc2, Pf4, Oas3, Ms4a4c, Rassf5, Il10ra, Cxcl5, Plekho2, Cyba, Mpeg1, Cotl1, Itgb2, Nrm, Man1c1, Arrb2, Blnk, Slamf9, Zbp1, Ccl3, Pde1b, Gngt2, P2ry6, Ms4a6d, Sulf2,
Map1lc3a, Rab31, Acaa1b, Il3ra, Cxcl16, Man2b1, Cfd, Mcub, Col15a1, Slamf8, Tmem176b, Cxcr4, Akr1b8, Rnh1, Htatip2, Myo7a, Slc15a3, Abcg1, Dnah11, Ly86, Abcc3, Lcp1, Myo1f, Coro1b, AB124611,
Anxa5, Slc11a1, Plin2, Dock2, Pilra, C1qa, Laptm5, Gmfg-ps, Clu, Ptpn6, Tubb6, Gpnmb, Uhrf1, AF251705, Gm17122, Glb1, Marveld2, Mx1, Pycard, Ttyh3, Tnfaip8l2, Mxra8, Pbk, Fcer1g, Gpr65,
Sash3, Cdc25b, Cstb, Cdc20, Lpxn, Lmo2, Fyb1, Pirb, Emp3, Cpt1c, Hmox1, Igfbp4, Ifitm2, Ltbp2, Capg, Ctsh, Tmem176a, Selplg, Il1rl1, Gpr160, Fcrl2, Fcgr3, Aurkb, Prc1, Fcgr4,
Cd300a, Ccr2, Tor4a, Arhgdia, Cfp, Prune2, Clec7a, H2-Eb1, Nfkbid, Syk, Shisal1, Fgr, Apoc2

Gene set: MGS937 Murine age8wk gastroc mdx v WT GSE7863
Study: GSE7863
